Set: Ethylene Glycol-352 mg/kg in Water-Rat-Kidney-1d
Species: Rattus norvegicus
Database: Enrichr library DrugMatrix
Set type: genes differentially expressed in rat or human cells and tissues after a compound
Resource: https://ntp.niehs.nih.gov/drugmatrix/

Up-regulated or higher (305):
Cycs, Atp6ap2, Selenop, Pnpla2, Fundc1, Ppp2cb, Sorbs1, Ndufa5, Mast4, Ugdh, Acadm, Fam91a1, Serbp1, Smad4, Pfdn5, Serp1, Gpx3, Ccdc47, Akt2, Sdcbp, Acsl4, Ndufb7, Fndc3a, Wdr1, Acta2,
Lamp1, Psme4, Fh, Ncbp1, Spp2, Btbd2, Rps20, Baz1b, Abca2, Ndfip1, Usp2, Apcs, Trak1, Abhd17c, Snrnp200, Lyz2, Cyp1a1, Fxyd2, Lsm14a, Cpt1a, Umod, Glmp, C1h9orf85, Rpl35a, Hibadh,
Zfp36l2, Ren, Taldo1, LOC120102456, Rbbp7, Slc6a8, Hectd1, Cth, Pdcd6ip, Pamr1, Fkbp5, Sult1a1, Etnk1, Tbca, Lrp3, Agxt2, Cic, Tns1, Cryab, Tmpo, Ddx21, Eif2ak1, Tgoln2, Gucy1a1, Rere,
Fahd1, Aspg, Rfk, Adhfe1, Plekhb2, Inmt, Gnb1, Spp1, Cxcl12, Tmed7, LOC690109, Cdv3l1, Rab29, Mag, Efr3a, Chchd3, Kmt2c, Klk1b3, Atp5mc3, Etfb, Adss2, Cdk9, Wbp2, Kcnt1, Pc, Podxl,
Apoo, LOC100125365, Fat1, Ccnl1, Snx2, Eif5, Ndufv2, Mgp, LOC685548, Golga4, Mat2b, Fhl1, C17h6orf62-ps1, Rps17, LOC682217, Aspa, Gramd1b, Aldh6a1, Araf, Cstb, Zfp536, Mfn2, Cct2, Hnmt, Furin,
Wdr13, Nptxr, Pacsin2, Psmd2, Spag9, Pyroxd2, Park7, Csde1, Pierce2, Hmga2, Kctd9, Cp, Tacr1, Nr1d2, Slc7a9, Rdh16, Dynlt3, Klf9, Degs1, Hdac6, Prss8, Calm3, Psenen, Sypl1, Slc3a2,
Akr1a1, Rbpms2, Slc22a2, Col4a1, Ggh, Dpp4, Chdh, Fhit, Slc9a3, Gclc, Egln3, Dstn, Bkgd, Tgm2, Tm9sf2, Pcbp1, Rybp, Bzw1, Ubl3, LOC302085, Trpm7, Faap24, Ppp1r9b, Rida, Rpl39,
Fmo3, Cd36, G0s2, Cx3cl1, Tmem248, Chordc1, Crtap, Src, Chpt1, Nfib, Gng13, Aqp4, Eif4a1, Echs1, Pxmp2, Wsb2, Cpeb4, Ctdsp1, Syvn1, Churc1, Prkar2a, Abhd14b, Zc3h15-ps3, Atp6v0e2, Glb1,
Stmn1, Arl1, Hspa8, Bckdhb, Cmbl, Hipk1, Trip10, Glul, Atp5f1a, Fbln5, Gspt1, Eps8, Lamp2, Arl8b, Sft2d2, Ubr7, Calb1, Gstt3, Ppp2r2d, Mecom, Mpp1, Wdfy1, Smad5, Myh9, Aifm1,
Tst, Lypla1, Adra1b, Zfp36l1, Npm1, Tagln2, Tardbp, Hnrnpm, Dyrk2, Prelid1, Rpl23, Sema6d, Rreb1, Atp5f1c, Orc4, Son, Slc3a1, Glyatl2, Hnrnpk, Prps1, Nedd4, Igsf11, Aadat, Rraga, Mgat3,
Col4a5, Osgin1, Lage3, Cubn, Amfr, Tspan8, Ptpn11, Cyp2e1, Slco1a8, Myadm, Git1, Tmem223, Sert1, Hmgn1, Kmt2b, Hspa5, Sptbn1, Tceal9, Stard7, Tceal8, LOC103690178, Urah, Defb1, Nudt4, Slc22a18,
Rnf10, Cipc, Pck1, Fth1, Hmgb1, Coa5, Psmb4, Timm8a1, Col6a3, Ezr, Nat8f3, Cltc, Bmi1, Fam120a, Cpq, Cox7b, Rbis, Slc4a4, Zfp638, Fam20c, Gda, Pxmp4, Cabin1, Dab2ip, Mpc1,
Fahd2a, Txn1, Nnt, Uqcrh

Down-regulated or lower (295):
Arap1, Lamtor1, Vps51, Lrpap1, Psmd13, Snx3, Bola1, Mmp2, Kgd4, Nrep, Nme3, Timm13, Ccdc12, Actl6a, Maf1, Arf4, Emcn, Grpel1, Igfbp5, Tyrobp, Mrpl15, Mmp14, Atp5mc2, Gnmt, Atg101,
Trappc5, Pttg1ip, Rps15, Zfp541, Ahcy, C18h18orf32, Arf5, Pmvk, Idh3g, Gclm, Hsbp1, Tff3, Ppp4r3a, Itm2c, Adi1, S100a16, RT1-Da, Ube2b, Ttc13, Clns1a, Macroh2a1, Thap3, Mogs, Pnrc2, Ap2m1,
Chd1l, Krt7, Ltap1, Hrg, Atp6v1c1, Sod1, Mtmr4, Atp5pb, Thnsl2, Tmem50a, Mrps7, Alad, Ndufb11, Id2, Rpl32, Mrpl28, Gstp1, Tmed9, Exosc5, Rpsa, Ndufb8, Itpa, Epcam, Mrpl17, Mrps23,
HIST1H4B, Pnrc1, Retsat, Hspe1, Dao, Cfl1, Fdx2, Micos10, Calml4, Txndc15, Pop5, Hao2, S100a4, Mrps24, Cox5a, Clybl, Ehhadh, Cox14, Atp5f1d, Cope, Sostdc1, Pgk1, Rap1gap, Eef2, Rpl10a,
Naxe, Psma4, Rps11, Ghdc, Macrod1, RGD1561181, Atp6v1f, Spats2l, Dmgdh, Sub1, Coa4, Rps10, Ypel3, Acaa2, Slc25a45, Tmem14c, Vezf1, Cox19, Tsc22d1, Klc4, Vps29, Mdh2, Prodh2, Cyb5b, Acy1,
Cnn3, Fcgrt, Slc7a12, Pccb, Anxa1, Emc10, Auh, Scn4a, Atp5po, Pecr, Asxl1, Slain2, Angel2, Pgcka1, Comt, Dcxr, Ccng1, Slc31a2, Lrp2, Rps19, Trir, Prdx2, Prph, Gsta2, Ubxn6,
Tmem256, Mif, Akr7a3, Smim7, Cops4, Papss1, Slc38a2, Rnls, Perp, Use1, Slk, Alas2, Immt, Urod, Cdh1, Pet100, Phb2, Ppp1r1a, Klc1, Nipsnap1, Dusp7, Galnt11, Ndufb5, Adamts1, Nek7,
Cdc42, Snrnp27, Slc35b3, RGD1564906, Crym, Gc, Rhoc, Pgam1, Slc35b2, Pbld1, Psme1, Rpl10, Pmpca, Bsg, Calm2, Slc37a4, Pitpnb, Smagp, Hadh, S100a1, Cisd1, Nap1l4, Ndufa3, Depp1, Thada,
Bri3, Cd74, Rps8, RGD1565157, Dhrs11, Serf2, Cryz, Psph, Tln2, Mrpl43, UGT1A6, Eef1g, Cops9, Hprt1, Trappc2, Psmd3, Gadd45a, Eif3g, Pld2, Capg, Snx6, Phlda1, Rheb, Snw1, Fbxo9,
Ttc1, Glod5, Rab17, Stmp1, Ldha, Cdc50a, Tprg1l, Mpst, Tmem80, Dnpep, Nxt1, St3gal6, Inhbe, Mrpl9, Slc22a12, Rpl12, Txnip, Chmp5, Aif1, Anapc5, LOC494529, Selenow, Lzts2, Phpt1, Bud31,
Alcam, Capn15, Vps25, Guk1, Sec61a2, Espn, Taf11, C1qbp, Tmlhe, Rnaset2, Akr1b1, Bend5, Kifc1, Agtrap, Rpl6, Cib1, Commd9, Nedd8, Ndufs7, Mrps5, Katnbl1, Rab11a, Haao, Btf3, Rab5if,
Psma6, Pabir1, Dph3, Tubb4b, Timm23, Ppp1cc, Mterf4, Psmc1, Exosc4, Mrpl16, Tmem65, Polr2c, Bnip1, Nlgn2, Ethe1, Banf1, Ostf1, Rpp14, Crb3, Nubp1
